Organism: Homo sapiens
Source: Enrichr library LINCS L1000 Chem Pert
Set type: genes differentially expressed after treatment with a drug or compound
Resource: https://clue.io/

Up-regulated or higher (105):
AAMDC, ADH1B, ALDH5A1, AP3S1, APPBP2, ATF3, BSG, C1QTNF3, CADM1, CCN1, CCN2, CD3D, CELF2, CEP70, CHAC1, CHL1, CKB, CLDN10, CLEC2B, COL4A5, COL5A2, COL6A3, COLEC12, CTTN, CXCL13,
CXCL9, CYFIP1, CYP1A1, DAB2, DEPTOR, DMD, DNPH1, ECM1, ERBB4, FBN1, FBXO2, FHL1, FOLR1, FST, GATM, GNAI1, GPM6A, H1-2, HCLS1, HGF, IFI27, IFI44L, IFIT1, IFITM1, IFITM2,
IGFBP2, IL2RG, ISG15, ITM2A, JADE2, LAMC2, LAMP3, LDHB, MAOA, MDK, MECOM, METRN, MFAP5, MMP9, MUC1, MXI1, MXRA7, NME4, NQO2, NR4A2, NTM, PAM, PDLIM1, PRKACB, PTGS1,
PVALB, RCBTB2, RNASET2, RPL31, SCP2, SECISBP2L, SEMA3B, SERF2, SERPINF1, SLC25A1, SLC39A4, SLC39A8, SMC1A, SMYD3, SPON1, SRPRA, STC1, STK26, TENT5A, TFPI2, THBS4, TIMP3, TLE2, TSPAN7, TTC3,
TXNIP, VWA5A, WDR45, XIST, ZNF91

Down-regulated or lower (120):
SEC23B, TM4SF1, KRT14, S100A7, ELOVL6, DAG1, UAP1, ZMIZ1, CMAHP, TYMS, ARL6IP1, AHNAK, TMEM97, MYC, CEACAM5, NUCKS1, SMC4, ADO, KRT23, TXLNA, STIP1, CANT1, SNRPB2, CDK1, SCAND1,
S100A9, MSMB, GSDMB, LBR, TACSTD2, ZNF146, HSP90AA1, CDC25B, VCAN, CDC20, BLMH, RPS4Y1, DNAJB1, LMNA, NPY, NCAPG2, UBE2C, MSL1, MELK, TOP2A, BAZ1A, PLK2, NOP56, DDX3Y, AKR1B10,
KRT15, FBL, SLC16A3, VAPB, NET1, MMP7, CYP1B1, HSPA6, ZNF217, CASC3, GINS1, CSTF1, RIN2, HSPH1, CCDC47, KRT7, SLPI, MED24, XBP1, EIF4A3, CSE1L, PRC1, PCNA, KDM5D, LMNB1,
FGB, SLC2A1, AZGP1, NPY1R, SLC2A10, SLC25A37, OPN3, KRT6B, JCHAIN, WIPF2, HSPA8, AURKA, VOPP1, CRNKL1, RRBP1, PRKCD, EXT1, AKAP1, ALCAM, SERPINB3, PSMD3, EEF1D, ATP1B1, DEPDC1, NUP62,
EZH2, KRT4, KAZN, TOMM70, CLCA2, NKX3-1, HSPA1A, HMGB2, NOTCH2, TM9SF3, CXCL12, DNAJA1, GLOD4, EIF1AY, PNP, RRM2, GLDC, MARCKS, NFKBIA, CCNA2

Set: LJP006 SKBR3 24H-PHA-793887-10
